Set: Specimens Exposed Ahr Agents GSE48843 1
Species: Homo sapiens
Database: Enrichr library RNAseq Automatic GEO Signatures Human
Study: GSE48843
Set type: genes differentially expressed between conditions of a GEO RNA-seq study

Up-regulated or higher (250):
LONP1, USP36, RPL26, SLC30A1, UPF3A, NEU1, RPL17, ARL8B, FASN, SLC1A5, AFG2B, DRG1, NAT9, ATF4, RP3-337H4.6, RPL22, PADI2, SEPTIN10, VLDLR, VARS2, RPL30, LSM8, FAM178B, FKBP11, LTAP1,
RPS28P7, KHDC4, CCDC137, RPL24, RPL27A, PTRH2, MCMDC2, RPSAP9, CALML4, LRPPRC, PRR3, RSL1D1, PABPC1, ANKRD22, RPS15A, HPS1, SENP3-EIF4A1, EIF4B, VTI1A, NLRP12, OXA1L, COX7A2L, ZSWIM5, RPL41, RER1,
LINS1, C3AR1, RPLP0, RPL37, ZNF431, ASCC2, RPS13, GLIS2, MCOLN1, TMEM203, EIF3L, RPS7, CCNL1, RPS8, RPL23, SNHG32, PTP4A1, GZMH, EME2, TRPM7, PMAIP1, ZNF398, TMED4, TIMM44, RPS25,
DAND5, FHDC1, TAOK2, GPS2, RPL3, UBE2CP2, KCNE1, GPN2, EIF3H, QPCTL, PFDN5, RPL5, CDK5R1, POLR1D, NUFIP2, PSAT1, AC079250.1, DPH5, TRAPPC2L, LPAR2, MYH15, DNAJA3, MRPS25, EIF2S3, DPP7,
DDX55, CNR2, RPS24, GAD1, RPL7, RPL4, PUS1, NDOR1, RPL11, MED1, CCNB1IP1, RPL38, CRLF1, RPL13A, MGAM2, ATP2B1, RPL37A, TRIM16L, LIG4, RPLP2, SYCE2, EEF1A1, UBE2G2, MPV17, PRR4,
TIMM10, CYP1B1, RPSA, SCLY, NUP42, RACK1, RPL21, TMEM120B, PYCR1, EEF2, SLC33A1, SLC3A2, ZNF324, AC141586.5, RPS10, ENTR1, NME1-NME2, RPL7A, RPS2, RSL24D1P11, UQCC1, RPS19, RPL32, FTL, FBXW8,
RPS5, ZCCHC8, TMEM161B, RPS27A, NOP53, INHBE, LACC1, NGDN, RPL35A, RPL28, SLC25A6, FUCA1, THBS1, RPS3A, RRN3P1, GMPPB, TIPARP, PPP1R12B, CEBPG, PHB2, ILDR1, POLR2M, NAP1L1, RP11-315D16.2, GASK1B,
EEF1D, RPL36, RP11-159D12.5, EEF1B2, RPL10A, FLRT1, RABGGTB, RPSAP18, VDAC2, ZNF430, GZF1, RPS20, VEGFA, RPL15, CA5BP1, NHLH1, ALDH1L2, RPS4X, RPAIN, MAPKAPK5, RPS27, RPL31, SBDSP1, RPL14, CYP1A1,
NOP2, PCK2, ZNF276, ACACA, NPL, B4GALT5, RPS23, TXLNA, DHDDS, LRRC75A, RPL27, RP11-468E2.2, ZDHHC6, PLBD2, KIR3DL2, TOM1, ZNF121, RPL13AP7, GZMB, ALG1L2, FAM156A, RPS6, ATP6V1G1, RPS17, LETMD1,
PSPH, PNN, ASIC1, RP11-864N7.2, RPL12, PHGDH, AC004057.1, MTRR, AIRIM, TIMM9, CXCR3, BTF3, RPS16, KLRA1P, SOCS4, RP11-572P18.1, UBE2FP3, COXFA4L2, MTHFD2, RPS3, RPS29, SERPINB2, HMGCL, BTBD6P1, CHAC1

Down-regulated or lower (250):
FAM30C, BCAM, FHIP2A, SMARCB1, DOK4, CBX7, RETREG3, DCAF8, ZER1, MAF1, XBP1, ATG2B, CREB3L4, GMFG, ANKZF1, AHDC1, NIPAL3, SEMA4D, PCMTD1, PHF21A, TCTA, STX5, RNF123, FBXW4P1, HBP1,
MYC, RAPGEF3, ITPKB, RB1CC1, SPSB3, SUMO1, ZNF792, ATG13, BCAS3, CNOT6L, RNF44, MAPK8, CALCOCO1, MBTPS1, RNF125, LTB, JADE2, ANKRA2, CRNKL1, H3P6, RP3-465N24.5, CREBRF, FAABTP, OTUD5, YIPF3,
MAML3, AKR1C3, CCDC91, KIFBP, IFT20, HAGH, RP5-1022E24.6, SPTBN1, HPS3, PAIP2, WDR48, LCP2, PDCD4, PNPLA8, YAF2, KDM3B, ARID4A, WDFY2, IL3RA, RHBDF1, TMEM50A, ERLEC1, CD69, ABTB1, FOXO4,
CIRSR, SDAD1P1, WDR45, AC093642.5, OGA, ETV5, TCP11L2, GUCY1B1, LASP1, PYCARD, CDC42SE2, PBXIP1, YPEL3, MKRN1, RAB40B, COQ8A, PTTG1IP, TOP2B, ADD1, ZNF212, RICTOR, BCORL1, CHMP1B, MARF1, MACF1,
UBALD2, RPS6KA5, PDK2, RARB, FNDC10, FRAT1, UBXN7, ZBTB46, TMEM59, FBXL20, FAM131A, PPM1F, ERG, GYG2, PAPSS1, PTPRC, SIGIRR, SPINT2, TFB2M, BTBD8, AIF1, UBALD1, SEPTIN6, AUH, RALBP1,
TPRG1L, NATD1, ZNF395, BSDC1, CARD6, ZNF740, FAM117B, IL27RA, RNF5, PINK1, BTD, CITED2, RTN2, KLHDC3, ARHGAP17, GAS2L1, ZBTB20, TMEM71, IL16, DPH1, CCNDBP1, MOB2, ATXN3, CRIPT, PDHB,
RHD, FRAT2, MAST4, PHF3, REPS2, RXRB, SNAP23, MMRN1, RP11-335G20.7, SCAMP1, ASF1A, CTSF, FAM30B, DCAF12, TSPAN17, CCDC117, ARRB1, MAT2B, ERGIC1, RIPOR2, IKZF5, CELF2, ARID5B, KIZ, FAM117A,
NHLRC4, SERINC3, PDCL, KLHDC2, CARD8, BTN3A1, BBS9, KLHL24, LIX1L, BRD3, NFATC2, TMTC4, MAGED2, ULK1, KIFC3, CCDC28A, DHX40, DDAH2, WDTC1, GGT5, KLC4, CNST, ING4, CPHL1P, YPEL5,
BCKDHA, IK, PRKD2, TMEM164, EAPP, HERPUD2, INPP5K, FOXK1, WIPI2, FAR2, PIK3CG, NBR1, EIF4EBP3, KAT6B, CILK1, FURIN, VAMP4, XPO7, H3-3A, EPS15, BCR, CLIP2, SIRT4, OCIAD2, STAT5B,
AGAP2, FBXO33, KIAA0586, TBC1D15, UBR2, CRBN, CHIC2, CASTOR1, TRANK1, STAT5A, NUB1, SLU7, PMF1, ZC3H13, CBFA2T3, UBL7, TRIB1, ATG2A, NR1D2, FOXP4, KLHL6, ATG14, TM4SF18, KDM5B, BBX
